Organism: Homo sapiens
Source: Enrichr library LINCS L1000 Chem Pert
Set type: genes differentially expressed after treatment with a drug or compound
Resource: https://clue.io/

Up-regulated or higher (78):
CCDC59, FZD3, NOX5, TCP10L3, HAVCR1, CYP2C9, PNMA2, AQP1, CALU, EGFR, HACL2, PSMA2, NPM1, REG1CP, AK2, SORBS3, NPAS2, HBB, PLCE1, ISG20L2, ATP5F1D, SYK, HAX1, NOX4, KLC2,
TERF2IP, SLC19A4P, CD44, PRCP, APEH, C6orf62, LHCGR, PHKB, PUF60, LMCD1, CHD8, ARHGAP33, PLPP1, EN1, EDEM3, CLN5, CA14, LRRC14, C11orf71, CAPN10, ATP2B1, ARHGAP35, EDEM2, ITGB5, AMDHD2,
NOS3, ALDH1A2, DNAAF2, CYLD, DCTD, P4HA2, GCFC2, GOLGA2, GLUL, ASAP2, ICA1, ARID5B, UTP14A, TAX1BP1, CD4, FASTKD5, BTN2A2, CETN1, DLEC1, TBC1D1, HOMER2, ADAMTS7, PPFIBP2, COCH, GINS2,
MAMLD1, ITPR1, NABP1

Down-regulated or lower (81):
ACTL7A ALDOA AMOT ANXA9 AOAH AP3S2 ARHGAP35 ARIH1 ATXN7L1 B4GALT1 BBS4 BRD4 CASP3 CCL22 CDHR1 CDK10 CEACAM5 CENPC CETN3 CHRNG CLEC1B COPB2 CRB1 CRISP3 CRK
CROCC CRY2 CRYZ CYP1A1 CYP2E1 DAXX DSP DYNC2LI1 ECEL1 EML3 EPS8 ERLIN1 FUT6 GFPT1 GRID2 HILPDA HRH4 HSPH1 ITGB3 KAT7 KDSR KHDRBS3 MELK NGRN NPBWR2
NPEPL1 NR2F6 PKLR PLXNA1 PMP22 PMPCA PNLIPRP2 PROS1 PRY PTPRK PUM2 RAB21 RARB REEP4 RFPL2 RFX1 RFX5 RPA1 RPL18 RPL39L RREB1 RRP8 SCAND1 SIKE1 SINHCAF
SKIC2 SLC3A2 SNCA SOX11 SSTR3 ST3GAL6

Set: CPC006 DV90 6H-narciclasine-10.0
